# DCAF12L1

Organism: Homo sapiens
Source: CM4AI KOLF21J CRISPRi Gene Perturbation Atlas, Harmonizome

Up-regulated genes (242):
TEX35 FOXD4L5 C11orf86 SLC7A8 CORO6 PRSS41 IL11RA SPATS1 OTOA ABCD4 CFAP45 ANGPTL6 TUBA4B IRF8 KHDC4 FXYD2 THAP8 NUP50 RORC VTCN1 FANCB ZPLD1 NT5DC3 SMPD2 GPR22
RGPD3 GPX2 KPTN DEFB109B OSTN H3C11 NKX2-8 POLR2J2 STAG3 MORC1 NRGN AFP TOP2B MORN5 SPDEF CD1D ZSCAN21 HSP90AA1 CYP2E1 TSNARE1 ATP6V1E2 LRRC47 RASSF6 ASB13 MS4A12
CLTB IL12A CSDC2 BCL6B BOD1L2 TEX101 SLC22A24 OR51L1 NLRP1 TBXT CLN6 MRPS26 HYPK UGT2A1 SLC50A1 RIPK2 GNRHR NXF2 EID2B RIPK4 UGT2B11 MSMP HTR6 P2RY6 SLC29A1
CC2D2B PRPF8 CPT2 FAM8A1 PASD1 MYH7B DRC4 ANGPTL3 VSTM1 FBXO39 EFCAB9 NLRP5 GFOD2 CSRP3 C2orf78 CNGB1 CBX3 MBOAT4 MSX2 ZFP28 NPFFR1 CARD6 GARIN1A SPTSSB DQX1
EXTL1 NFATC1 ZDBF2 SCN10A CLEC3A LURAP1L DRD4 HBA2 SLCO1C1 APC VSIG10L2 RNF113B KCNV1 HTD2 LIPA HMGCLL1 NPIPB9 TSGA10IP PRR22 CCDC187 LMNTD2 HBZ EDDM3A LTV1 RPL35A
HCRTR1 SCNN1G TXNRD3 SPDYE12 PODN LMX1B SPNS3 MYMK GPR78 YIPF7 GRIN1 OR13C3 GAD2 VCX3A PTGS2 GABRR1 LSM8 NT5DC4 RDH8 ACE PLGLB1 SLC5A1 NUDT5 CDK5R2 P2RY1
RUMY3 MFAP4 NDUFB5 KCNIP3 TSBP1 AADACL3 HLA-C GPR85 MYOZ2 ERAP2 OTX1 GSTT2 OAT KLK14 NUTM2A SCNN1D KCNN4 TERB1 ACP5 TBX22 AQP3 CYP2J2 SLC22A2 CCR9 OR2J3
FABP12 AMER2 FUT6 DAPL1 ARL14EPL MRPL58 NDNF EGR3 FMO1 TBC1D10C GPR39 KCNA2 TREML1 GDPD4 INSYN1 ANKRD55 RFX6 MTMR11 CBFA2T2 FAM209A PTGFR CTXND1 GTSF1 WDR87 TMPRSS6
MFNG CRYBB2 TMEM86B SLC35D3 GJA4 ARL9 SPACA7 TFG TBX20 TBX15 DHX36 DNAJC7 BMP8A POU2AF1 CARD18 CNTN3 ARHGEF39 SMAD6 PPP1R14C CACNG1 TFF2 BTN3A1 NOP2 KCNK4 IL21R
TAF9B LSM10 ASIC4 EPPIN OR3A2 VEGFD NEFH CDK16 SLC36A2 CDH10 MSLN ATP6V1D LRG1 MIA PRMT9 TCAP TEN1
